fisetin
Homo sapiens, Harmonizome dataset LINCS L1000 CMAP Chemical Perturbation Consensus Signatures

A 7-hydroxyflavonol with additional hydroxy groups at positions 3, 3' and 4'. (Chemical Entities of Biological Interest Ontology, CHEBI_42567)

Set type: small molecule perturbation
Association: gene-small molecule associations by differential expression of gene following small molecule perturbation
Measurement: gene expression by L1000 assay

Increased expression (257):
FEZ1 CRYBB3 FBXW2 DENND2A ASCC3 EBNA1BP2 PXN PTGER1 NR5A1 TMEM74B HSD3B1 HNRNPA2B1 FBXW10B EPB41L2 KCNIP1 PFKFB4 GRIK4 TIMM22 MPRIP APLP2 NCKAP1 COL4A1 PDZD7 IQSEC1 ITPK1
SPATA31F2P PDGFA CYP2U1 PCSK7 KRTAP1-3 ADARB1 SOS2 DUSP7 SULT1C2 FBXL18 HKDC1 FGF22 B3GAT1 NDUFS6 SIGLEC8 ACVRL1 NUAK1 SMTN AREL1 SPRY4 CACNG4 SOCS7 ETNK2 HAPLN1 SAMD4A
HMGCS2 MID2 CADM4 PCDHGA3 CEP112 HTR1A PPP4R1 PACS2 CC2D2B DDX54 MICALL2 LINC00667 NUP62 WWP1 SMG7 CRYBA4 KCTD12 HPD SEH1L SLC25A32 DPYSL2 RHOBTB3 FAM168A UCN HYAL4
LGALS3 RDH14 FOXRED2 INO80D CENPB IL20RA RNF216 SHARPIN NEDD9 GOLPH3 CDC25B DPP4 IFT22 DPH2 NUP210 NF2 SUN1 ADAMTSL2 TNFRSF10B KRTAP5-9 FKBP1A SMS PNPO SACS F2R
WSCD1 HK1 BCL2L1 PAIP1 SCN1B PCDH12 DPYSL3 ACTL7B RBCK1 PIK3C2A ENTPD5 GNA12 MAPK7 NEUROG1 PDLIM7 POMGNT1 OPRD1 DOCK6 OR2J2 HNRNPAB PIN1P1 RAMP2 COLQ ONECUT2 ZNF639
TAGLN SH3GLB2 CACNA1I USP32P2 CELF3 ADGRB3 PRPS2 DRD2 NCF2 PRKCA DOCK5 GID4 SH2B2 CCN2 FUBP3 ZNF550 UFM1 POU3F1 PPP1R14B ERVMER34-1 KIF17 NECTIN1 ZNF696 PTPN11 HACD2
CHD1 ERI3 ACSL1 ALDH7A1 EIF5B ARAP3 SHC3 B3GAT3 HMHB1 KRT8 VOPP1 TGFB1I1 DENR CTNND2 DVL1 NOP56 PPP1CB FAT2 GLS PGAP6 TMPRSS2 ST8SIA5 OSBPL7 ITGA7 PRDM5
NPPA ZFP2 GGT1 RAB3B ATR CARD10 PHLDA3 AMELY PTPRA GRK6 POPDC2 OSBPL10 MAP1B HTR1B GJB4 TEK SMG6 ETV3 CAMSAP2 PIP5K1C INSL3 ATMIN AGPAT5 B3GALNT1 TNIP1
KCNJ1 TMEM131L CDKL5 MAFK QKI MEGF8 MICAL2 COL4A2 KANSL3 SORBS3 SPOCK1 DHX15 PCDHGC3 CSK CAPRIN2 DNAAF5 HES2 ZBTB7A VCL MIR9-1HG AEN LGALS1 TCF7 AXL SLC16A2
DLGAP4 PGM5 EFCC1 RAP1GAP2 ZYX VIPR1 SIRT5 EBI3 ZNF358 ADAM11 ZIC4 MAP3K3 AIMP2 NACC2 MAP4K5 SLAMF1 PNPLA4 ADGRB2 PRLH NHLH2 TAOK1 SFN TMPRSS5 IBA57 FLNA
SGSM2 CCL27 GRK4 GALR1 GDPD5 TRIM3 HEG1

Decreased expression (251):
MAGEL2, ASCC1, PPWD1, XIAP, PRSS16, ZFP36L2, TGDS, PGGT1B, OR7A5, GTF3C3, STMN1, POT1, ELF1, MTO1, RIT1, PFDN5, SYF2, NDUFS4, DPH5, RPL11, RNF130, CAND1, AGTR2, SLC35B1, PARP16,
SLC35A1, MYEF2, MS4A3, CPA3, COPS2, SEMA4A, SAXO6, RAD21L1, MTUS2, PELO, GMCL1, CCNH, CNPY2, ASNSD1, WBP1L, MED8, THAP3, MYB, EHF, NR1H3, FGF23, PGD, COL15A1, PSMB7, CD300C,
KRCC1, ATP1B1, LARP7, MFSD1, E2F6, LAMTOR5, ZNF253, USP16, ITGB3BP, SSR2, MAGOH, FAABTP, DYRK4, SERPING1, BORA, TYW1, ABITRAM, FNTA, ZNHIT3, TFG, ST7, TTC17, RPA2, LINC00472, C3AR1,
MRPL35, RSRC2, SPP1, CSF2RA, IQCB1, PCID2, DUSP11, ACOT13, PDIA2, PRRG4, RAB13, NFYA, GABPA, TM2D1, ZNF516, CASP4, ZNF395, MXD1, ZBTB5, ZSCAN31, NT5C2, RBM4B, PIK3C3, NPY1R, BRAF,
USP15, MRPL49, DRC9, LSM7, RPL35A, RS1, TPRKB, BANP, TAF12, ALDH1A1, RPS6, LETMD1, MFAP1, PEX1, MXI1, EFHC2, UBA52, THAP1, SOX30, GPN2, ADARB2, TLR8, SIAH2, RPL17, CDC16,
FMOD, PTENP1, ARHGAP24, ASB7, CRELD1, DGUOK, ERLIN1, GLA, MPC2, GABPB1, ASH2L, PTPN22, EIF1B, HNRNPA1, AP3B1, PSMB4, JAK2, ZNF184, ATP2C1, LMBRD1, LHFPL2, PLPP1, NDN, ZNF552, PPEF2,
ERCC5, MAPK14, LIG4, TRIP4, FIRRM, JUN, ABI3BP, RBM48, PPIA, EIF3I, DNAAF1, ZKSCAN4, OARD1, MKS1, TRIM48, RNFT1, LRIF1, ZNF451, RNF7, CFAP20, ZNF280A, TANK, TLR1, CASP9, TMPO,
ZNF212, COPS4, SNRPD2, MRPL40, DDIT4, NAB2, ARL3, COX7A2L, SIGLEC6, LRRC42, RPL22, MBD4, ZMYM5, RPS8, EAF2, CALU, PIK3CG, RASSF9, ALKBH1, MPHOSPH10, CNTRL, UBE2E3, RESF1, NELFA, HLA-DRB1,
KLHDC10, RPS26, STXBP6, MYCBP, DUSP1, TXNIP, PUM1, BNIP3, HSPB1, TRMT44, FAM149A, TSG101, BUB1B, RPL23A, TOX4, NSD3, MARCHF7, ADAM28, UQCR11, NDUFB8, DBT, ACP5, ELP3, AGBL2, MAML3,
PPP1R8, DGKG, CDC37L1, CHCHD2, BET1, ITM2C, PIGN, NSUN3, KCNK5, GPR162, SPATA6L, TM6SF1, APTX, UQCRC2, GALNT12, DLK1, CRYZL1, SNIP1, DNAI1, NCK1, STX17, TGS1, MRPL11, CCL7, RAB20,
MYL6B
